ECE1
Homo sapiens, CM4AI KOLF21J CRISPRi Gene Perturbation Atlas, Harmonizome

Up-regulated genes (230):
ABL2, ACSF2, ADTRP, AKR1C2, ALG10B, APBB1IP, AQP7, ARL14EPL, ARMCX5-GPRASP2, ARPC3, ATRAID, AWAT1, BAZ2A, BCAT2, BEST1, BEX1, BHLHA15, BMP3, BPTF, BSND, C17orf107, C18orf32, C1orf162, C2CD4B, C9orf152,
CALR3, CATSPERT, CCDC190, CCDC78, CCNB3, CDC20B, CDH15, CES4A, CFAP141, CFAP97D2, CGB7, CHCT1, CHRM3, CLEC4G, CLNK, CMTM5, CPLX4, CSGALNACT1, CTAGE9, CTRB1, CXCR2, DCAF17, DDX53, DEFB134, DHX35,
DLX3, DLX4, DOK7, DRC5, DRICH1, EEF2, EGFL8, EGR2, EVPLL, EXTL3, F10, FABP12, FAM153A, FAM180A, FAM221B, FER1L6, FETUB, FGL1, FOXH1, FOXP3, GARIN6, GCA, GJD3, GJD4, GLP2R,
GOLGA6L10, GOLGA8N, GPLD1, GPR75, GRP, GSTT2, GYG2, H4C12, HSD11B1, HSPB6, HTATSF1, ICAM2, IFITM1, IL4I1, IL6, INHBE, ITGAD, ITGB3, KASH5, KCNA2, KCNA5, KCNIP3, KLHL6, KLK15, KLRF1,
KRABD4, KRT17, LCN12, LCN15, LDHAL6B, LGALS12, LIMS1, LRRC31, LRRC36, LY6H, LY96, LYL1, MAGED4, MAGI2, MAJIN, MBD6, MCM5, MCUB, MINAR2, MKRN2OS, MORN2, MSC, MYEOV, MYH7, MYLK2,
MYPN, NDUFAB1, NDUFC1, NGB, NOSTRIN, NPFF, NPIPA6, NPM1, NRIP3, NUP210, OC90, OCSTAMP, OOSP4B, OR2A12, OR2AG2, OR4M2, OR56A4, OR8A1, OR8D4, P2RX2, PCSK1, PECAM1, PHF24, PHOSPHO1, PITPNM3,
PMM1, PMM2, PNN, PPIL4, PPP1R3G, PRR20G, PRR22, PRRT1B, PSMD1, PTGES2, PTH, PTRH2, RAD51AP2, RGL2, RGS20, RHOV, RNF112, RNF183, ROPN1, RORC, RPAP2, SCN10A, SEC14L1, SERF1B, SERPINB10,
SGCG, SH3BP2, SIM2, SLC16A11, SLC22A10, SLC25A17, SLC5A6, SLC6A20, SLC7A4, SMPD1, SNAPIN, SNX18, SPATA17, SPDYE4, SRD5A2, STRIT1, TBX3, TET1, TLCD3B, TLR6, TMC2, TMCO2, TMEM176B, TMEM191C, TMEM52B,
TMEM82, TMEM86B, TMIGD2, TNFSF9, TNNI1, TP53BP1, TPPP2, TRIM50, TRPM2, TRPM5, TSPAN32, TTC16, TTC36, TWIST1, UBE2V1, UBXN10, UPB1, UPK3B, UROC1, WFDC8, WNT1, WNT16, ZDBF2, ZNF467, ZNF474,
ZNF575, ZNF682, ZNF764, ZNF843, ZPBP
